# Cysteamine (hydrochloride)_SNU-1

Organism: Homo sapiens
Source: Harmonizome dataset Tahoe Therapeutics Tahoe 100M Perturbation Atlas
Set type: drug perturbation
Association: gene-drug perturbation associations by differential expression of gene following drug perturbation
Measurement: gene expression by RNA-seq

Cysteamine (hydrochloride) perturbation in SNU-1 cell line (Tahoe Therapeutics)

Increased expression (100):
- GAPDH (glyceraldehyde-3-phosphate dehydrogenase)
- PDE4D (phosphodiesterase 4D)
- EEF2 (eukaryotic translation elongation factor 2)
- SCD (stearoyl-CoA desaturase)
- AHNAK (AHNAK nucleoprotein)
- CITED2 (Cbp/p300 interacting transactivator with ED-rich tail 2)
- ACTG1 (actin gamma 1)
- VCL (vinculin)
- LOC112694756 (uncharaterized LOC112694756)
- EGFR (epidermal growth factor receptor)
- HSP90AA1 (heat shock protein 90 alpha family class A member 1)
- PFN1 (profilin 1)
- PYGB (glycogen phosphorylase B)
- GLI3 (GLI family zinc finger 3)
- DUSP4 (dual specificity phosphatase 4)
- LOXL3 (lysyl oxidase like 3)
- PPP3CA (protein phosphatase 3 catalytic subunit alpha)
- TJP1 (tight junction protein 1)
- GLI2 (GLI family zinc finger 2)
- NFAT5 (nuclear factor of activated T cells 5)
- MYO5C (myosin VC)
- PDGFC (platelet derived growth factor C)
- SHC1 (SHC adaptor protein 1)
- TM4SF1 (transmembrane 4 L six family member 1)
- IMMP2L (inner mitochondrial membrane peptidase subunit 2)
- RPL27 (ribosomal protein L27)
- SOX6 (SRY-box transcription factor 6)
- GCNT1 (glucosaminyl (N-acetyl) transferase 1)
- FBLN2 (fibulin 2)
- ENO1 (enolase 1)
- B3GALT1 (beta-1,3-galactosyltransferase 1)
- TGFBR3 (transforming growth factor beta receptor 3)
- ATP9B (ATPase phospholipid transporting 9B)
- GCLM (glutamate-cysteine ligase modifier subunit)
- RPL3 (ribosomal protein L3)
- RAB27B (RAB27B, member RAS oncogene family)
- SOX9 (SRY-box transcription factor 9)
- PRELID2 (PRELI domain containing 2)
- MT2A (metallothionein 2A)
- PABPC1 (poly(A) binding protein cytoplasmic 1)
- S100A4 (S100 calcium binding protein A4)
- ZNF608 (zinc finger protein 608)
- RPL13A (ribosomal protein L13a)
- HSPB1 (heat shock protein family B (small) member 1)
- PRPF38B (pre-mRNA processing factor 38B)
- POTEF (POTE ankyrin domain family member F)
- FLNB (filamin B)
- EZR (ezrin)
- IFI16 (interferon gamma inducible protein 16)
- RPS4X (ribosomal protein S4 X-linked)
- SRRM2 (serine/arginine repetitive matrix 2)
- GSE1 (Gse1 coiled-coil protein)
- KLF2 (KLF transcription factor 2)
- TACC2 (transforming acidic coiled-coil containing protein 2)
- XKR6 (XK related 6)
- ARL4C (ARF like GTPase 4C)
- NQO1 (NAD(P)H quinone dehydrogenase 1)
- SPTBN1 (spectrin beta, non-erythrocytic 1)
- RPL28 (ribosomal protein L28)
- TSC22D1 (TSC22 domain family member 1)
- RPL11 (ribosomal protein L11)
- TBC1D5 (TBC1 domain family member 5)
- LPP (LIM domain containing preferred translocation partner in lipoma)
- PRDX2 (peroxiredoxin 2)
- SPTAN1 (spectrin alpha, non-erythrocytic 1)
- PKM (pyruvate kinase M1/2)
- SLC38A2 (solute carrier family 38 member 2)
- GANAB (glucosidase II alpha subunit)
- ENO2 (enolase 2)
- NCOR2 (nuclear receptor corepressor 2)
- HEG1 (heart development protein with EGF like domains 1)
- MACROD2 (mono-ADP ribosylhydrolase 2)
- ZMYND8 (zinc finger MYND-type containing 8)
- ARHGAP25 (Rho GTPase activating protein 25)
- ACTN1 (actinin alpha 1)
- USP47 (ubiquitin specific peptidase 47)
- IRS1 (insulin receptor substrate 1)
- AHCYL2 (adenosylhomocysteinase like 2)
- SPRY4 (sprouty RTK signaling antagonist 4)
- EEF1G (eukaryotic translation elongation factor 1 gamma)
- GALNT5 (polypeptide N-acetylgalactosaminyltransferase 5)
- PRRC2A (proline rich coiled-coil 2A)
- STAU2 (staufen double-stranded RNA binding protein 2)
- PARD3B (par-3 family cell polarity regulator beta)
- PRG2 (proteoglycan 2, pro eosinophil major basic protein)
- RPS6 (ribosomal protein S6)
- HSPA8 (heat shock protein family A (Hsp70) member 8)
- DYNC1H1 (dynein cytoplasmic 1 heavy chain 1)
- RHOB (ras homolog family member B)
- SLC25A6 (solute carrier family 25 member 6)
- DOCK5 (dedicator of cytokinesis 5)
- PRDX1 (peroxiredoxin 1)
- SMAD6 (SMAD family member 6)
- HDAC9 (histone deacetylase 9)
- PIWIL1 (piwi like RNA-mediated gene silencing 1)
- ZNF438 (zinc finger protein 438)
- FER1L6 (fer-1 like family member 6)
- ANXA1 (annexin A1)
- EIF3L (eukaryotic translation initiation factor 3 subunit L)
- ATP5F1E (ATP synthase F1 subunit epsilon)

Decreased expression (100):
PTMA, HSPA5, HSP90B1, RBM39, NAMPT, RBMS3, EVI5, NPM1, GOLGA4, ZNF292, KDM3A, ERO1A, ITGB1, KMT2E, ZFAND3, SSBP2, TMSB4X, HNRNPU, BIRC6, MATR3, QKI, CAMTA1, DSCAM, RPL31, ZCCHC7,
ADAM10, WAC, DYRK1A, RBPJ, NIPBL, EXT1, PPP2R2A, CPED1, HSPA9, SMNDC1, UBR5, FNDC3B, VPS13A, PDIA3, TBL1XR1, UBA6, CDC73, NUP58, USP34, MTHFD1L, CALM2, GBE1, GFPT1, RLF, CAMKMT,
DENND4A, CACNB4, ARID4B, ITCH, TOP2B, ASH1L, MDM2, XPO1, FXR1, ASCC3, DLG1, RAB6A, FUBP1, NCKAP1, UBE2D3, FBXO11, PRRC2C, MEF2A, ANK2, RYBP, TFG, TAF15, PUM2, GLS2, MKLN1,
HNRNPH1, TAF1D, TRA2A, STRN3, COG5, GARS1, BTAF1, ZMYM2, CUL3, VIM, MAP3K2, MED13L, TCF12, NF1, PDS5B, NFIA, RPS2, LCORL, ACBD3, NAP1L1, P4HA1, RAB1A, TNKS, ECPAS, SRSF11
